BRD-K90769476
Homo sapiens, Harmonizome dataset LINCS L1000 CMAP Chemical Perturbation Consensus Signatures

Set type: small molecule perturbation
Association: gene-small molecule associations by differential expression of gene following small molecule perturbation
Measurement: gene expression by L1000 assay

Increased expression (220):
SLC26A10P, CBFA2T2, CSGALNACT1, RAMP1, HOXD11, BMP8A, NINL, FOXG1, RHPN1-AS1, LOC155060, HGSNAT, TTLL3, GALNT12, ZBTB14, MEPE, ADCY6, GPR132, TMEM134, MKS1, EEF1AKMT3, SH2D1A, COMT, CEP290, DENND4C, MYO5C,
POM121L9P, FAM120C, DLX5, PEX11A, DYNC1I1, ZNF117, ZNF767P, ACOT11, LUC7L, PLCG1, SPAG11B, ATP1B3, EFHC2, HIRA, ZNF75D, FGFR3, IBSP, KDM7A, GGA2, RNASEL, GABBR1, ACACB, KIF5C, FUT9, SLC35E3,
POLE, DPP6, NPL, PCSK1N, DPY19L2P2, CTDSP2, MST1, HMGN1, AGBL2, NRN1, ANKH, ID2, UCKL1, KLRC3, H2AC25, CBY1, H2AC8, KLF3-AS1, MNX1, BANP, NXPH4, NEIL1, CD5, HIP1R, KREMEN2,
ATP4B, N4BP2L2, CLDN15, CEBPD, CCT8L2, DYNLT1, ACTL8, SULT1A1, LSM14B, EYA1, TRMU, CHAF1B, ST13, HOXD10, DNTT, ERCC3, ZNF248, GDF9, NXPH3, B4GALNT1, RETREG1, DGKG, ABCG2, MTCH2, KLHL22,
GNG4, TCIRG1, GALNS, PDGFC, MZT2A, IFT56, EGLN1, TXNRD3, GLUL, CD9, PBX1, SLC29A1, ING4, RBMX2, SLC16A10, GCHFR, FOXC1, MMP14, SLC25A40, ZBTB25, BCO1, CREBZF, ADAM22, ELANE, ITPR1,
LRP1, REPS1, SMO, RIBC2, NSUN5P1, PCDHGB5, KIF13A, GRAMD1B, ST14, GTF2H5, DYRK4, PAX9, HOXA11, HPCAL1, CLDN7, INSL4, BBOF1, EFNA4, PARP16, SNRPD3, IFT52, MIR9-1HG, ZNF273, ATP5MG, CLMN,
PAN2, PCDHGA9, RAB5IF, MYH11, PHKA1, ADTRP, SCAND2P, FAM153A, IDUA, ALPG, ASIC4, ATP4A, FURIN, TCF12, UFD1, GOLGA6A, PCNP, LZTR1, GMCL1, CALU, LZTFL1, NMB, CHCHD2, RAG1, AP3S2,
CDH10, TAF4, UCHL1, C2orf72, P2RX2, PIP5K1A, AKAP7, NPHP4, EDDM3A, PLXNA3, FKBP6, PHEX, WDR73, SULT1A2, DEF8, MR1, DNAL4, SMOX, BMX, MRNIP, DIP2C, AGO4, PERP, GPR162, PDE8B,
CRISP1, CHMP2B, FCGRT, COL4A6, C14orf132, MLXIP, PKD1, TMEM127, TAFAZZIN, KRT36, KLHL23, SLC22A5, CA8, PDE9A, CAMP, POLR3K, MAGEB2, DSCR4, CROCCP2, KAT6A

Decreased expression (205):
IL37, IL36G, ASCC3, ITGA4, FLRT3, KLK7, SLAMF7, CELF2, SNTB1, SLC17A1, TBCB, RTN2, GTF2F2, CFB, TSLIG3A, PLK2, SH2D3C, CCDC198, PHF24, MYH8, SCGB2A2, MYH3, TNNT2, KRT75, ANKRD27,
NGFR, DDX11, CDC14A, AGL, GALNT10, RUNX1T1, RAP1GDS1, CCNA1, ST6GAL1, RSF1, PIP, SARS1, DEFB4A, FLOT1, PPP2CA, ATP6V1B1, TCHH, DHCR24, SLC34A2, MMP10, FUT1, BRMS1, CDH6, SLC17A3, SLC9A7,
EXOSC1, AVL9, RBM8A, HARS1, CX3CR1, PFKM, MLEC, DPP4, EIF4G2, KRT23, MYF5, NR1H2, FBXW2, CER1, TOMM20, PLXNC1, ERC1, ACSL4, BLK, ACTA1, KCNK15, TNNI1, ALDH7A1, GNAT2, FTSJ1,
PANX1, MICU1, IL3, IFNA6, DPYS, PPEF1, DMAC2, CD19, CLDN16, UXT, SCGB1D2, PLAAT3, KLK6, BBOX1, CNTNAP2, HTR1F, TIMM23, EDNRB, HSD17B8, FRMPD1, PTPN6, SULT1C2, TRPC3, MYBPC2, HNRNPAB,
FAM30A, CHAC1, ALG8, ENDOD1, SELL, GP2, MTRR, PPP1R15A, IFITM2, OPA3, SKIC3, CMA1, AMOTL2, FLT3, NR4A2, ADAMTS1, SLITRK5, PRKCI, ERAP1, EPB41L3, PROS1, IL36RN, PSEN2, PSMC5, AEN,
CRNKL1, CNPY3, NEFM, OGFOD1, DDX41, RBMS3, PNOC, ADAM19, HSP90AB1, TLR7, ITPR2, IRGQ, CUTA, TEC, PLAT, DOCK2, LCE2B, PTPRG, FTO, RNF220, PSG7, RNGTT, ST6GALNAC5, TNFRSF17, SEH1L,
AGTR1, CARD9, TNNC2, MACF1, ACHE, INSL3, HCN2, FOSB, KRT14, HYAL1, OXTR, CNGB1, HECW1, MPZL1, NUP88, TNNT3, SLC5A1, LILRA1, CALCR, TMSB4Y, TSC1, STS, TRIP6, FKTN, NUDT15,
MZB1, PRKN, ABCB4, KRT16, FGF21, DNASE1L3, KLK8, RYR1, UBE3B, RALGPS2, SH2B3, PNPO, CD226, FGL2, PIP4K2A, PSTPIP2, H2BC14, CD47, PSG3, LGALS3BP, TRPM1, ACTN3, KDR, ZBED2, ADAMTS8,
CNGB3, CYP3A7, PLG, LRRC8D, CPSF6
